Gene list: GSE188570,GSE188571 5 V 1 DECITABINE HUMAN
Species: Homo sapiens
Database: Enrichr library RummaGEO DrugPerturbations 2025
Study: GSE188570, GSE188571
Set type: genes differentially expressed after treatment with a drug or compound
Resource: https://rummageo.com/

Up-regulated or higher (61):
- ADAMTS4 (ADAM metallopeptidase with thrombospondin type 1 motif 4)
- ADI1 (acireductone dioxygenase 1)
- APBA1 (amyloid beta precursor protein binding family A member 1)
- APOC2 (apolipoprotein C2)
- ATP8B4 (ATPase phospholipid transporting 8B4 (putative))
- B3GLCT (beta 3-glucosyltransferase)
- CCDC80 (coiled-coil domain containing 80)
- CD63 (CD63 molecule)
- CDHR5 (cadherin related family member 5)
- CFAP99 (cilia and flagella associated protein 99)
- CMA1 (chymase 1)
- CNTN1 (contactin 1)
- CREB5 (cAMP responsive element binding protein 5)
- CSPG4 (chondroitin sulfate proteoglycan 4)
- CSTA (cystatin A)
- CTNNA1 (catenin alpha 1)
- CXXC5 (CXXC finger protein 5)
- FAM133A (family with sequence similarity 133 member A)
- FAM9C (family with sequence similarity 9 member C)
- FURIN (furin, paired basic amino acid cleaving enzyme)
- GHRL (ghrelin and obestatin prepropeptide)
- GLS2 (glutaminase 2)
- HEG1 (heart development protein with EGF like domains 1)
- HFM1 (helicase for meiosis 1)
- HIGD1A (HIG1 hypoxia inducible domain family member 1A)
- HOXB5 (homeobox B5)
- IDH3A (isocitrate dehydrogenase (NAD(+)) 3 catalytic subunit alpha)
- IKZF4 (IKAROS family zinc finger 4)
- IRF1 (interferon regulatory factor 1)
- KCNC3 (potassium voltage-gated channel subfamily C member 3)
- KLF2 (KLF transcription factor 2)
- KRT80 (keratin 80)
- LDLRAD4 (low density lipoprotein receptor class A domain containing 4)
- LGALS1 (galectin 1)
- LMNA (lamin A/C)
- MARCHF10 (membrane associated ring-CH-type finger 10)
- MUC1 (mucin 1, cell surface associated)
- MYL9 (myosin light chain 9)
- NQO1 (NAD(P)H quinone dehydrogenase 1)
- PHLDA2 (pleckstrin homology like domain family A member 2)
- PHOSPHO1 (phosphoethanolamine/phosphocholine phosphatase 1)
- POC1B-GALNT4 (POC1B-GALNT4 readthrough)
- PSMB9 (proteasome 20S subunit beta 9)
- PSMC2 (proteasome 26S subunit, ATPase 2)
- PSMD2 (proteasome 26S subunit ubiquitin receptor, non-ATPase 2)
- PTP4A3 (protein tyrosine phosphatase 4A3)
- REDIC1 (regulator of DNA class I crossover intermediates 1)
- RGS3 (regulator of G protein signaling 3)
- SEMA6D (semaphorin 6D)
- SERPINB1 (serpin family B member 1)
- SERPINE1 (serpin family E member 1)
- SLC16A3 (solute carrier family 16 member 3)
- SMIM14 (small integral membrane protein 14)
- STAT1 (signal transducer and activator of transcription 1)
- SYNGR2 (synaptogyrin 2)
- TGM2 (transglutaminase 2)
- THNSL2 (threonine synthase like 2)
- TLR8 (toll like receptor 8)
- TRIM69 (tripartite motif containing 69)
- TSGA10IP (testis specific 10 interacting protein)
- VASN (vasorin)

Down-regulated or lower (44):
ABLIM1, ACTG2, ARB2A, ARL4C, BMERB1, CAMK1D, CARD18, CD1E, CDH26, CNMD, CUX1, CYFIP2, DHDH, DNAH9, EBLN1, FOXRED2, GNPDA1, GRK3, IKZF2, IL16, IL32, KCNJ18, MACROD1, MCM6, MCUB,
MEAK7, MGMT, MVD, NDUFA10, NEK6, NKD2, NKX6-2, PCDHGA7, POC1B-GALNT4, RNF213, SDK2, SH2D1A, SPATA9, TBC1D22A, TBC1D5, TBX1, TRAPPC9, USH1C, ZDHHC9
